Silenced gene: SNN
Species: Homo sapiens
Database: CM4AI KOLF21J CRISPRi Gene Perturbation Atlas, Harmonizome

Up-regulated genes (194):
ABCD2, ACOT12, ACTL10, AGRN, AGXT2, AK7, ALOX5AP, APOA5, APOC4, AQP10, ARHGAP29, ARL14EPL, ARMS2, ATP8B3, BSX, C1orf232, C3orf22, C5AR2, C8orf74, CABCOCO1, CACTIN, CADM2, CCDC154, CCDC166, CCL3L3,
CCNI2, CD14, CD164L2, CD274, CEACAM8, CFAP47, CGAS, CIB4, CLEC1B, CNTF, CNTFR, COLEC10, CPA3, CSRNP2, CST4, CTH, CTSW, CXCL16, CYBB, DDHD1, DMAC2L, DMRT2, DNAAF6, DNAJC22, DNAJC5B,
DUOX2, DUXA, DYNC1I2, EDN2, ERP27, FBXL12, FCER1G, FCMR, FEZF2, FMO5, FOLR1, FOXC2, FOXD4L4, FOXD4L5, FPR1, FSCN2, GAD2, GAST, GBA3, GDF7, GJD3, GNAT2, GPR52, GRIA2, GSC,
HAMP, HEPACAM, HIF1AN, HK3, HKDC1, HLA-DQA1, HTR3C, ICAM2, IFTAP, IL12A, IL33, INHBB, ITGB6, KCNV1, KDM5B, KIF2B, KL, KLHL33, KLK3, KRT17, KXD1, LCN8, LMNTD1, LPAR5, LTB4R2,
LY6S, MAGEA11, MAGEB17, MCHR1, MGMT, MORC1, MRC1, MYOM3, NEUROG3, NKX2-5, NLRP8, NPR3, OR1A1, OR51I2, OR6C4, OR9A4, PCDHA7, PCK1, PDC, PDE4A, PDYN, PFAS, PFKFB3, PGC, PI16,
PITX1, PIWIL1, PKP1, PLA2G4D, PLAU, PMCH, PNOC, POFUT3, POMT2, PPEF2, PRDM12, PRSS38, PSTPIP2, PTGFRN, RAB1A, RBFOX3, RGS4, RIBC1, RLBP1, RLN3, RRAD, RTL1, S100A9, SAA1, SACK1A,
SAP18, SBSN, SCML4, SCRT2, SDCBP, SERPINB3, SERPINC1, SH2D6, SKI, SLC26A9, SLC38A11, SLX1B, SMIM31, SPATA31F3, SPATA46, SPRR2A, SQOR, STX11, SYCP2L, SYTL4, TAS2R13, TAS2R9, TBC1D14, TBX5, TCEAL8,
TEX12, TEX48, THSD8, TMEM185B, TMEM255A, TMOD3, TMPRSS13, TNS3, TRAT1, TRIM50, TRPV3, TYR, TYRP1, VCX3B, VWF, WFDC2, ZAR1L, ZNF208, ZNF556
